# AZD2858_SNU-423

Organism: Homo sapiens
Source: Harmonizome dataset Tahoe Therapeutics Tahoe 100M Perturbation Atlas
Set type: drug perturbation
Association: gene-drug perturbation associations by differential expression of gene following drug perturbation
Measurement: gene expression by RNA-seq

AZD2858 perturbation in SNU-423 cell line (Tahoe Therapeutics)

Increased expression (100):
HSP90AB1 SOD2 IGFN1 EEF2 MYH9 RPS12 COL6A3 SMAD3 NPM1 SPTBN1 EEF1G EEF1A1 PLEC ARRDC3 HSPA5 HSP90B1 RPL37A RPL3 CRIM1 CEP250 TPM3 AHNAK FLNA PPP1R15A TRIO
CTNNB1 PLOD2 ANKRD11 HIVEP2 APLP2 NFE2L1 PDIA3 RPS20 LDHA GPRC5A PRELID2 HNRNPH1 TAF15 PKM HNRNPU LOC112694756 SET HNRNPA1 RPS3 RPL13A CTBP2 MT2A RPL7 DSPP SHB
ERRFI1 RPS27 EZR NONO YEATS2 PFKFB3 PHF3 MGAT5 SMYD3 AHR MLPH PRKAR1A EIF4B EIF5 SKAP2 LMO7 USP37 COL4A1 LOXL2 CTNNA1 P4HA1 VEGFA MBNL2 RPS18 MBNL1
DYNC1H1 PCBP2 ASCC3 RPS17 FXR1 FNDC3A BRD2 HNRNPA2B1 RYBP YBX1 HYOU1 ZMIZ1 OGT NRDC LNPEP HIF1A ZC3H11A PHC3 ANO6 TPI1 DSTN TMBIM6 CANX MIER1 NRIP1

Decreased expression (100):
GAPDH, VIM, HLA-B, MARCKS, TPT1, AKAP12, TMSB10, FRMD4A, IER3, CD44, ADM, VCL, SPARC, GLIS3, IQCJ-SCHIP1, FTL, EGR1, PNRC1, ZFP36L1, COL1A1, FTH1, ZMYND8, BASP1, PAPPA, RAB7A,
UBC, CDH13, ACTG1, SLC38A1, TFPI, CTSD, PTMA, PDE10A, PTPN12, ERBIN, TMSB4X, RPS21, MT1X, INHBA, ARFGAP3, RPS24, STC1, EIF4A1, GNAS, SFRP1, DIAPH2, BTG1, ACSL4, GNB1, RPL32,
KPNB1, LOC102724023, TMEM263, EXT1, PLIN2, CADM1, NUCKS1, NRN1, RTN4, TANC2, HLA-A, WSB1, AKT3, HMGA1, NABP1, NDRG1, CALD1, SDK1, TMEM132D, IFI16, RPL34, UBE2E2, ARL4C, C3, P4HA2,
ZBTB38, ZSWIM6, CTSB, PABPC1, IQGAP1, TMEM158, SRGN, LOX, FN1, ZFAND3, GPC6, MIDN, ABI3BP, ANKRD12, NAV1, PITPNC1, LRRFIP1, CLMP, SLC38A2, KLF6, IMMP2L, CXCL8, KHDRBS1, RPS23, RPL35A
